Organism: Homo sapiens
Source: Enrichr library LINCS L1000 Chem Pert Consensus Sigs
Set type: genes differentially expressed after treatment with a drug or compound
Resource: https://maayanlab.cloud/sigcom-lincs/#/Download

Up-regulated or higher (249):
NTRK2, REG3A, IGF2BP3, KHK, CDC42SE1, LMNB1, RHOA, CTSV, ERLIN2, ACAA1, BTN3A1, CALML4, ADD3, TFF1, XK, SUMO3, RUNX3, CSK, LAPTM5, NID2, HMGCR, CXCL12, STAT1, CCNB2, NPC2,
AKAP7, NXT2, OFD1, PSMB9, NKG7, GTF2H5, POLE2, CARMIL1, PROS1, HOXB6, FZD5, IDI1, ITGAE, APOC2, ZWINT, NRN1, PBK, OPHN1, TIMM9, BUB1, VGLL4, SELE, GINS1, BCL2A1, NUSAP1,
CXCL10, ALCAM, NR2F1, CHPT1, COG7, BIRC3, CXCL8, PIP4K2A, DCK, RRM2, XPO1, SMCO4, ICAM3, DHCR7, DGKZ, ADD2, TCTN1, CXCL1, ZFP36L2, FAM3C, HSPB1, TCN1, CKS1B, LEFTY1, ACOT7,
TMEM14B, CDH2, CSTB, RPP38, MYO5C, DLK1, RNF128, GALNT1, HOXC6, ATRAID, SLC27A2, TMEM164, CD58, IRF1, GAP43, PDZK1, CSRP2, REG1B, TMX4, CHL1, CETN2, SERINC5, FASTKD5, PEBP1, PIR,
NME4, LBH, PDIA6, NDUFC1, PMEL, EIF5A, SLC67A1, CDH1, HNRNPA0, GPM6B, TFF3, CTNNA2, ACKR3, EBAG9, ALOX5AP, CDKN3, MAGEA3, TRMT5, PLS1, HIRA, CTSW, RGS4, MAGEA6, CDC42, CFI,
PIGF, ASPM, DHRS2, JAG1, LRRC17, GREB1, PSMD10, MAGEA12, GOLGA8H, ITM2A, CHEK2, FCGBP, WT1, DLD, MATN2, RFC5, EXT2, FLOT2, HMBS, MSX1, CHCHD7, AP3S1, ARL4A, USP46, NOTCH2,
MRS2, NTS, GMDS, RAD51AP1, GLUL, CCL20, PTGER4, TARBP1, SKP2, CLCA2, ZW10, TCFL5, HOXB7, SCD, PRKD3, EFHD2, DNMT3B, LTBP1, TRIB2, VCAM1, SHCBP1, IGFBP2, CXCL5, CELSR2, APOB,
SORD, DLGAP5, SERPINE2, LGR5, SLC30A1, MAD2L1, SLC37A4, PRPS1, CCN3, HMGN3, MDK, COMMD8, IKZF1, PRDX4, OIP5, CAV2, TIAM1, EHHADH, LCP2, CHIC2, NEK2, REG1A, ID3, MT1X, CD40,
SRRM1, PDZD8, PDGFD, STIMATE, ACAT2, FGFR4, TNFAIP3, STAR, MYCN, ALDH5A1, SCD5, VRK1, PRIM1, LPAR2, CD81, GATAD2A, RNASET2, EPHA3, CDC20, GPRC5B, CHI3L1, DIRAS3, APOA2, UCP2, KIF14,
FGF13, ERAP2, WDTC1, ERG28, STC1, TMEM14A, AMMECR1, LEPR, HMGB2, SDF2L1, MSMO1, MYB, ANKMY2, HNRNPL, MPPED2, POLR2A, GATA2, BHLHE41, POP5, CCNA2, TMPRSS4, NAP1L3, TAF15, PIGB

Down-regulated or lower (244):
ABCC1, ABCC5, ABCG1, ABLIM3, ADAM9, ADCY9, ADGRF5, ADIPOQ, ADO, AGTR1, AKAP12, AKR1C1, AKR1C2, ALDH1A2, ALDH1A3, AMIGO2, AOC3, APOD, AQP3, ARHGEF2, ARL4C, ASNS, ASPN, ATF4, AXL,
BACE2, BCAS4, BEX4, BIN1, BTG2, CAPN2, CBS, CCNG2, CD14, CD1B, CD1E, CD52, CD55, CDA, CDK17, CDK19, CDKN1A, CEACAM6, CHGB, CHN2, CIAO3, CLDN3, CLDN4, CLEC2B, CNPY3,
COLEC12, COX7A1, CPVL, CRABP2, CRIP1, CTSH, CUX1, CYFIP2, CYTIP, DCLK1, DCN, DDIT4, DIPK1A, DKK1, DNAJA3, DNAJB6, DNAJC12, DRAM1, DUSP3, DUSP6, ECI1, ECM1, EGFL6, EGR1, ELF5,
ELK3, EPB41L3, EZH1, FABP4, FAM120A, FHL1, FILIP1L, FKBP11, FST, GATA3, GFOD1, GLS, GNA11, GNAS, GNG11, GOLM1, GPATCH8, GPR183, GREM2, GSAP, GUCY1A1, HBP1, HERPUD1, HGF, HLA-DRA,
HOPX, HSPA13, HSPA6, IER3, IFI30, IGF1, IL1R1, IL6ST, INPP1, JCHAIN, KANK1, KCNS3, KIAA0753, KIF13B, KLF9, KRT23, KRT6A, LAMP3, LDLRAD4, MAN2A1, MAP7, MAP7D1, MBNL2, MCAM, MFAP4,
MGLL, MMP19, MOXD1, MTCL1, MTHFD2, MX1, MYH11, MYO6, MZB1, NEUROD1, NFATC3, NKX2-1, NOL3, NR4A2, NUP58, NXN, OAS1, OAS2, OSBPL10, OXA1L, P4HTM, PCK2, PCNA, PDCD4, PDE4DIP,
PDGFA, PDLIM3, PDZK1IP1, PFKFB3, PGRMC2, PHACTR2, PKIG, PLA2G4C, PLAAT3, PLBD1, PLEKHM1, PLIN2, PLK2, PLN, PNKP, PON3, POSTN, PPL, PPP1R3C, PPP2R3A, PTGIS, PTPRD, PVALB, PXDC1, PXDN,
QPCT, RABAC1, RAMP1, RAPGEF5, REV3L, RFC2, RGCC, RGS1, RHBDF1, RNASE1, RNASE6, RTN1, RUFY2, RUFY3, SAT1, SCGB1A1, SERPINB2, SERPINE1, SFTPA2, SFTPC, SFTPD, SH3BP4, SIK1, SLC1A1, SLC25A6,
SLC35D1, SLC38A1, SMAD7, SMCHD1, SORBS1, SOWAHC, SPP1, SPRY1, SQSTM1, SRPX, SSBP2, ST18, STAP1, STK10, STK26, STK39, SYNJ2, TACC2, TACSTD2, TCIM, TENT4A, TFPI2, TGFB1I1, TGFBI, TM4SF1,
TMEM140, TMSB15A, TNFRSF17, TNIP1, TPD52L2, TRIB1, TRPS1, TUBA4A, TUBB6, TXNDC9, TXNIP, TXNRD1, UCHL1, WIF1, WIPI1, ZBTB20, ZBTB38, ZEB1, ZSCAN18

Set: Triprolidinehcl-Monohydrate
